Organism: Homo sapiens
Source: PTMsigDB
Category: sites that change under a drug in P100 assays

Proteins with sites that go up (60):
- SIN3A (SIN3 transcription regulator family member A): S860 up
- DSN1 (DSN1 component of MIS12 kinetochore complex): S58 up
- RBM15B (RNA binding motif protein 15B): S562 up
- EIF4G3 (eukaryotic translation initiation factor 4 gamma 3): S1131 up
- TOP2B (DNA topoisomerase II beta): S1581 up
- O15320: S635 up
- H1-10 (H1.10 linker histone): S31 up
- UBL7 (ubiquitin like 7): S230 up
- RPS6KA3 (ribosomal protein S6 kinase A3): T577 up
- ABI1 (abl interactor 1): S225 up
- TK1 (thymidine kinase 1): S13 up
- SMG7 (SMG7 nonsense mediated mRNA decay factor): S781 up
- DAP (death associated protein): S51 up
- HNRNPK (heterogeneous nuclear ribonucleoprotein K): S216 up
- TAB2 (TGF-beta activated kinase 1 (MAP3K7) binding protein 2): S450 up
- TRA2B (transformer 2 beta homolog): S97 up
- ERBIN (erbb2 interacting protein): S857 up
- ZFYVE19 (zinc finger FYVE-type containing 19): S354 up
- FAM111A (FAM111 trypsin like peptidase A): S62 up
- ARID5B (AT-rich interaction domain 5B): S264 up
- CDK3 (cyclin dependent kinase 3): Y15 up
- PAK4 (p21 (RAC1) activated kinase 4): S104 up
- ZC3H18 (zinc finger CCCH-type containing 18): S868 up
- ZBTB7A (zinc finger and BTB domain containing 7A): S337 up
- AHNAK (AHNAK nucleoprotein): S2580 up; S5099 up; T4564 up
- NCOA3 (nuclear receptor coactivator 3): S857 up
- TOM1L2 (target of myb1 like 2 membrane trafficking protein): S479 up
- AFAP1 (actin filament associated protein 1): S548 up
- MAP4 (microtubule associated protein 4): S806 up; S14 up
- MED19 (mediator complex subunit 19): S226 up
- LDB1 (LIM domain binding 1): S302 up
- PRKD2 (protein kinase D2): S197 up
- CDK2 (cyclin dependent kinase 2): Y15 up
- STK10 (serine/threonine kinase 10): T952 up
- HNRNPU (heterogeneous nuclear ribonucleoprotein U): S4 up
- LMNB1 (lamin B1): S391 up; S393 up
- SLC17A5 (solute carrier family 17 member 5): S3 up
- MAP4K4 (mitogen-activated protein kinase kinase kinase kinase 4): S639 up
- RSL1D1 (ribosomal L1 domain containing 1): S361 up
- H1-3 (H1.3 linker histone, cluster member): T147 up
- LIMCH1 (LIM and calponin homology domains 1): S231 up
- ASAP3 (ArfGAP with SH3 domain, ankyrin repeat and PH domain 3): S286 up
- PCM1 (pericentriolar material 1): S93 up
- PUM1 (pumilio RNA binding family member 1): S209 up
- AKAP12 (A-kinase anchoring protein 12): S514 up
- TLE3 (TLE family member 3, transcriptional corepressor): S217 up
- TOB2 (transducer of ERBB2, 2): S222 up
- TRIM28 (tripartite motif containing 28): S473 up
- OSBPL3 (oxysterol binding protein like 3): S16 up
- RGPD3 (RANBP2 like and GRIP domain containing 3): T1475 up
- SAV1 (salvador family WW domain containing protein 1): S94 up
- MDC1 (mediator of DNA damage checkpoint 1): S168 up
- NOLC1 (nucleolar and coiled-body phosphoprotein 1): S538 up
- BCLAF1 (BCL2 associated transcription factor 1): S268 up
- ZMYM4 (zinc finger MYM-type containing 4): S122 up
- MAGED2 (MAGE family member D2): S218 up
- IWS1 (interacts with SUPT6H, CTD assembly factor 1): S720 up
- SH3BP1 (SH3 domain binding protein 1): S550 up
- ZNF638 (zinc finger protein 638): S605 up
- RTKN (rhotekin): S106 up

Proteins with sites that go down (28):
- CCDC8 (coiled-coil domain containing 8 subunit of 3M complex): S142 down
- CEP170B (centrosomal protein 170B): S1179 down
- EIF3F (eukaryotic translation initiation factor 3 subunit F): S258 down
- HNRNPA2B1 (heterogeneous nuclear ribonucleoprotein A2/B1): S201 down
- HSF1 (heat shock transcription factor 1): S363 down
- IRF2BPL (interferon regulatory factor 2 binding protein like): S659 down
- JPT1 (Jupiter microtubule associated homolog 1): S87 down
- LRCH4 (leucine rich repeats and calponin homology domain containing 4): S457 down
- MCM2 (minichromosome maintenance complex component 2): S13 down
- MISP (mitotic spindle positioning): S394 down
- MKI67 (marker of proliferation Ki-67): S1937 down
- MLF2 (myeloid leukemia factor 2): S238 down
- NOC2L (NOC2 like nucleolar associated transcriptional repressor): S672 down; S673 down
- PCDH1 (protocadherin 1): S984 down
- PLEC (plectin): S1732 down
- PPP1R35 (protein phosphatase 1 regulatory subunit 35): S52 down
- PRRC2C (proline rich coiled-coil 2C): S878 down
- PTDSS1 (phosphatidylserine synthase 1): S442 down
- RPS6 (ribosomal protein S6): S240 down
- RUNX1 (RUNX family transcription factor 1): S212 down
- SETD2 (SET domain containing 2, histone lysine methyltransferase): T2056 down
- SH3RF3 (SH3 domain containing ring finger 3): S381 down
- SRGAP3 (SLIT-ROBO Rho GTPase activating protein 3): S874 down
- TP53BP1 (tumor protein p53 binding protein 1): S500 down
- UBAP2L (ubiquitin associated protein 2 like): S609 down
- UBTF (upstream binding transcription factor): S389 down
- WBP11 (WW domain binding protein 11): S237 down
- ZMYND8 (zinc finger MYND-type containing 8): S682 down

Proteins with sites that go both ways (3):
- CTNND1 (catenin delta 1): T310 up; S320 down
- PKP3 (plakophilin 3): S331 up; S95 down
- SRRM2 (serine/arginine repetitive matrix 2): S2702 up; T2289 up; S994 down

Signature: SIROLIMUS
